# Aberrant B-Cell Acute Lymphoblastic GSE115654 1

Organism: Homo sapiens
Source: Enrichr library RNAseq Automatic GEO Signatures Human
Set type: genes differentially expressed between conditions of a GEO RNA-seq study

Up-regulated or higher (250):
PPIP5K2 MICU1 ROBO1 LSS AMOT DCAF10 SND1 MAN1A2 TCP11L1 SH2D3C TMSB10 AC011330.5 SLAMF6 PIGK ESYT2 GSK3B RP13-582O9.6 ADAMTS6 TP53INP1 MTF2 TMED8 KMO UBP1 CABIN1 MIB1
TNKS2 ACACA ZFYVE26 EIF3CL VPS41 RAP2A CYFIP2 ELK4 FMO1 AHNAK2 PTBP1 MRPL19 CSNK1G1 ISG20 CFAP20 ZNF664 UTRN DENR TRANK1 TMEM140 UBE4B C6orf89 ADCK2 PNMA2 PIK3R3
AGAP7P EP300 SMIM14 LAMTOR3 HELZ AL365273.1 ZNF609 SEC24D MED13 CNOT6 NT5E MTMR12 BCKDHA DCBLD2 XYLT1 SFT2D2 GALNT4 SLC7A11 RNF135 PTEN DENND4C CCNG2 MESD SNX30 MZT1
UBE3B MRTFB CLPB GTF2I MGAT5 HPSE ENTREP3 RP11-613M10.8 CHD7 FAM117B SORL1 RASSF3 TICRR EEA1 CHPT1 ATM GLCCI1 SLC35B4 TNKS PUS7L CHD6 SSH2 TBCD RP5-862P8.2 BCAT1
ERN1 UBR1 GPD1L NUDT3 CHD2 PIKFYVE HEG1 SESN3 MIPEP GPAM AHCTF1 APAF1 TASOR LMTK3 RP11-109L13.1 AFF3 RPRD2 CRACR2A C11orf58 NSD1 UBFD1 DELE1 ZC3H4 ASPM AP4E1
L2HGDH EXOC4 TMEM14A ATP8B2 SEC24C SMG1P1 IGF1 HSPA1A ITPR2 INTS2 MACC1 HNRNPA1L3 CRIM1 MPC1 GOLGB1 UBE2K TDP2 TTC3 RP11-1035H13.3 SPATA13 ESD TCEA2 IARS2 MAP2K5 FUS
SUFU ANXA4 N4BP2 AGO3 SMG1P4 PM20D2 ACLY PTPRA VBP1 ADCY9 PCNX1 PDIA5 UTP14A DNAJC13 ALMS1 ADGRA2 LY86 PGM2 LRBA HPCAL1 KIF1B QSER1 PGM1 RBBP6 XPA
WWTR1 PEG10 TARS3 RASA4 SDC1 DPYSL2 CEP170 WNK1 TAF13 PPM1K SARDH MYH10 PRRC2B RALGAPA2 ATP2B4 PARP4 B4GALT1 AGAP1 ADA2 RPL17-C18orf32 SYNE1 GPATCH2L MSMO1 PDPK1 AC010547.9
MBP OXSR1 RP11-73M18.2 CREB3L2 HDAC1 ZBED6 FER ARHGAP5 LEMD3 HNRNPA1 PHLPP2 CPNE3 KIDINS220 ENAH YLPM1 ERAP1 MYO1B SCD KIF13B GP6 AFF1 DCAF7 LDLRAD4 TP53BP1 ARPP19
MTR MCTP1 CBL EPG5 NNT LRP1 PDZD2 ANKIB1 TCP11L2 PACSIN1 ATP6V1E2 FLVCR1 CNTF ALDH6A1 ZFYVE27 WASF2 TRAPPC11 PDE4DIP FBXO34 HIPK2 FAM117A CMIP RHEX IGBP1 EIF2AK3

Down-regulated or lower (250):
AARSD1, AC009060.1, AC009133.22, AC011043.1, AC011043.2, AC011841.1, AC026248.1, AC109631.1, AC138969.4, ACTB, ADAM8, AGAP6, ALG13, ANAPC7, ANKRD30BL, AP000769.1, ASB16, BCL2A1, BCL2L1, BIRC3, BRD9, BTN2A2, C10orf143, C18orf32, C22orf39,
CCDC28B, CCL17, CCL22, CCNL2, CD40, CD74, CD82, CDC37L1, CDK10, CENPS-CORT, CENPT, CH507-236L23.2, CH507-338C24.2, CH507-9B2.9, CHTF18, CIITA, CLECL1, CLIP2, CLK1, CLK4, COL1A1, COPG2, COQ4, CORO1B, CORO7,
CTBP2P6, CTC-260F20.3, CTC-435M10.3, CTD-2132N18.3, CTD-2545M3.6, CUTC, CXCL10, DBNL, DDX11, DNM1, DNM1P47, DONSON, DPP7, DYNLT2, DZIP3, EBI3, EID2B, EIF4A2, ENGASE, ESR1, EWSR1, FAAP100, FAM156A, FBXL6, FGF23,
FSTL3, GATD1, GCSH, GLI4, GPS2, GTPBP6, H1-3, H2AC12, H2AC16, H2AC20, H2BC7, H3C12, H3C14, H3C15, H3C7, H3C8, H4C11, H4C13, H4C2, H4C4, H4C5, HLA-A, HLA-B, HLA-DPB1, HLA-DQA1,
HLA-DQB1, HLA-DRB1, HLA-DRB3, HLA-DRB4, HLA-V, HNRNPA2B1, HNRNPA3, HNRNPA3P6, HNRNPH3, IFFO1, IFIH1, IGHVII-30-43, IGKJ3, IL2RG, IL4I1, INO80E, IPO8, IQCB1, ITFG2, JUNB, KIF20A, KRT18P41, LENG8, LIMD2, MAPK8IP3,
METTL3, MKNK2, MSH5-SAPCD1, MST1R, MT-ND2, MT-ND3, MT-ND6, MT1E, MTND1P23, MTRNR2L1, MTRNR2L12, MTRNR2L8, MUS81, NBPF10, NBPF12, NBPF14, NBPF19, NBPF20, NBPF26, NBPF9, NECAB3, NEDD4, NEURL4, NFKB2, NFKBID,
NOP56, NPIPA1, NPIPA5, NPIPA7, NPIPB11, NPIPB3, NPIPB5, NRSN1, NSUN5P1, NSUN5P2, NUP85, OSGEP, PCSK5, PECAM1, PGGHG, PI4K2B, PIGQ, PLLP, PMPCB, PMS2P10, PNN, POLR2J4, POP5, PPAN, PPEF2,
PRH1-PRR4, PSMG4, PSPH, PTGES2, PUM3, RASSF4, RBIS, RCCD1, REX1BD, RFTN1, RHBDL1, RP11-1212A22.4, RP11-124L9.1, RP11-22B23.1, RP11-231C14.4, RP11-299H22.3, RP11-313P13.4, RP11-452D2.2, RP11-75L1.2, RP3-461F17.3, RP4-583P15.15, RPL6P27, RRP7BP, SCN4A, SEC61A2,
SETD6, SH2B2, SLC17A9, SLC29A1, SLC29A2, SOCS1, SPC24, SPRYD4, SRGN, STAG3L3, STUM, STX16, SYNGR2, SYNGR3, SYNPO, TAF1C, TBC1D3L, TCIRG1, TFEB, TLDC2, TMEM138, TMEM175, TNFAIP2, TNFAIP3, TNFRSF4,
TOP3B, TRAF1, TRAF4, TRAPPC14, TREX1, TSR1, TTLL3, TUBA8, TYK2, UCP2, UIMC1, UQCC5, WASHC1, WNT10B, XXBAC-BPG246D15.9, YJEFN3, ZBTB32, ZCWPW1, ZFHX3, ZGPAT, ZMIZ2, ZNF169, ZNF266, ZNF302, ZNF691

Study: GSE115654
